Organism: Homo sapiens
Source: Harmonizome dataset CMAP Signatures of Differentially Expressed Genes for Small Molecules
Set type: small molecule perturbation
Association: gene-small molecule associations by differential expression of gene following small molecule perturbation
Measurement: gene expression by microarray

Increased expression (99):
ARFGAP1, DNAJA4, SREBF2, RXRB, SCAP, RAB40C, NRSN2, PLA2G3, DNM2, IRF2BP1, CIC, BMP10, AMPD3, GRK2, COL6A1, RNF126, ARNT, IFT38, F3, TMEM254, KCTD17, SCAND2P, GRB10, SRC, SERPINE2,
MICAL3, AGRN, PCGF2, ASIC1, RNF39, TRIOBP, SUPT6H, RIMS3, PALM, CDC25C, NFIB, AXIN1, PER1, DPY19L1P1, CACTIN, ZNF787, ZNF358, PKD1, BORCS6, SNAPC4, ZNF76, POFUT1, GGA3, SSTR5, JUN,
PCDHA5, NBL1, SLC17A2, THOP1, IGHA1, ARL4D, KDM6B, NT5M, IFI6, PAIP2B, TBX19, CACNA1H, MXD4, ZNF34, SYNRG, OAS3, TK2, LRP12, PLXNC1, USP32, ZNF204P, GTF2F2, LTBP4, RNPEPL1, JAG2,
FLII, SYDE1, ZNF551, SOCS3, ACYP1, GNA11, CD48, PXN, FOXN3, OTUD4, ADGRL1, ZNF862, MAP3K6, FSCN1, CDH2, JRK, MR1, TRAF3, ZNF282, DGCR2, CDKN2C, DCAF1, TMEM242, DTNA

Decreased expression (96):
PRKAB2, PADI1, SP1, H1-4, MRPL52, ZBTB44, NECTIN3, SCD5, EXD3, ERCC2, GAS2, H3C2, GNG4, CSF1R, TLN1, PCOTH, PMCH, GINS4, SCGB2A2, RNF43, PCDHA9, DOC2A, EIF2S3, OPA3, NEAT1,
EHHADH, BFSP1, OSMR, NPTX1, GTF2I, IGFBP6, CERS4, NDE1, CACNA2D2, GSTCD, RIBC2, ACTL8, HSD17B14, CAPN5, ANKFY1, BAX, ARHGDIB, PDIA3, OVGP1, RAB8B, EXO5, ATG16L1, SLC25A21, ZNF480, DDX51,
H2BC11, CWF19L1, USP19, EXOC6B, EXTL2, MTHFD2L, METTL16, USP27X, KCTD7, CIDEC, CDK3, TOR4A, ARL15, C1orf35, CATSPERZ, NEUROD1, ZNF747, OVOL1, MED18, NIPAL2, GADD45G, HMGB3P1, IFNAR1, HTR1E, MAP3K2,
POM121, CNNM1, TBC1D17, SGCG, SPACA9, USB1, ZNF652, POMT2, GNA13, C1orf105, FRS2, TARP, ZNF205, ITGA10, SUZ12P1, CCDC134, HNRNPUL2, FADS2, RNF2, RALGPS2, IPO8

Set: bacampicillin-3273
